# BRD-A83124583_-666_A375_6.0_h_10.0_um

Organism: Homo sapiens
Source: Harmonizome dataset LINCS L1000 CMAP Signatures of Differentially Expressed Genes for Small Molecules
Set type: small molecule perturbation
Association: gene-small molecule associations by differential expression of gene following small molecule perturbation
Measurement: gene expression by L1000 assay

Increased expression (93):
ADM H2BC12 BAG3 MMP1 JMJD6 ARID4B FOSB CEBPB ZFP36L2 DACH1 ARID5B PDGFA ZFP36 RHOB DNAJB4 PLK2 TRIB1 GEM MS4A3 DNAJB1 KLF6 CEP15 JUNB S100P PPP1R15A
FOS MAFF SLC2A3 KLF2 DUSP5 SGK1 GALNT3 KLF4 EGR1 UVRAG KLF11 PTPN2 SH3YL1 PAK1 BCL3 GULP1 HMOX1 JUND HSPA6 IER5 H2BC8 CCN1 CLU GADD45B MYC
INSIG1 SERPINH1 CHORDC1 CDKN1A GADD45A HCAR3 NR4A3 JUN RUBCNL TUFT1 SOCS3 MEG3 CCNL1 RNMT HOMER3 RELB DDIT3 CCNG2 NR4A2 BHLHE40 RGS2 TES FOSL2 IER2 GATA2
FRY IFRD1 NUDT9 NAMPT BTG2 DNAJB2 ZFP36L1 HMGCS1 KDM3A DUSP1 HSPH1 CCND2 ATF3 1060P11.3 ZNF331 EGR3 HBEGF NR4A1

Decreased expression (34):
AREG CA12 CCNA2 CCNF CD59 CIRBP COL6A3 COX11 CYC1 DUSP4 EDEM1 ENO1 EREG GSTP1 HNRNPA0 IER3 KANK1 LGALS1 LGALS3BP MLEC PALLD PBK PRDX4 PYGB RER1
RNASE1 SERPINE2 SRC TBC1D16 THBS1 TLR4 TM4SF1 TMEM50B UCHL1
